# NRXN2

Organism: Homo sapiens
Source: CM4AI KOLF21J CRISPRi Gene Perturbation Atlas, Harmonizome

Up-regulated genes (271):
ABCA4, ABCC6, ABR, ACLY, ACTB, ADAM2, ADAMTS8, ADAMTSL5, ADGB, ADGRA1, AGAP2, AKR1A1, AKR1C2, AMIGO3, ANGPTL3, ANGPTL6, APBB1IP, APEX2, APOC2, AQP7, ARX, ASB15, ASB4, ASCC1, ATP13A4,
ATP5F1C, B4GALNT1, BMERB1, BTK, C10orf71, C1orf146, C1orf162, C22orf42, C3orf38, C6orf89, C9orf152, CACNG3, CCDC126, CCDC87, CCNP, CD22, CD300LF, CD68, CD8B2, CEP41, CFAP47, CIROZ, CITED1, CLDN16, CLEC4E,
CLEC7A, CLEC9A, CLIP4, CNTN5, CRYBB2, CST7, CXorf58, CYGB, CYP2C19, CYSLTR1, CYYR1, DDX47, DERPC, DHRS9, DLK1, DNAAF1, DNAI7, DPYS, DYNLT2B, EEF1B2, ENTPD8, EPGN, ERVV-2, ESPNL, FAM181B,
FAM246C, FGD4, FGR, FITM1, FMOD, FMR1NB, FRG2C, FRMPD1, GABRA6, GBP4, GDNF, GFI1B, GHRH, GJD2, GK3, GOLGA6C, GOLGA6L7, GPC1, GPR150, GPR35, GPR37L1, GPR52, GRK5, GSDMC, HAPSTR1,
HAVCR1, HES2, HESX1, HIGD1C, HNF4A, HSPB9, IHO1, IL19, IRX1, ITGB2, ITK, ITM2A, KCNH4, KCNK9, KLB, KLHL31, KLRB1, LAIR1, LAMP3, LNPK, LPO, LRRC43, LRRC71, LST1, LTB4R2,
LYPD5, MAB21L1, MAD2L1, MAP3K8, MAP4K3, MAP9, MED12L, MGAM, MIP, MMP12, MORC1, MS4A4A, MTNR1B, MYADM, MYF6, MYL1, MYL7, MZB1, NADSYN1, NDN, NIM1K, NOX3, NPFF, NPIPA5, NPIPA8,
NPR3, NR0B1, NXF3, OLFML1, OR2A42, OR56A4, OR6B1, OR8D4, OR9Q1, OSR2, OXT, PAFAH1B2, PATE2, PAX8, PCDHB1, PDF, PMP2, POTEI, POU2AF1, PPP2R1A, PRB1, PRDM1, PRDX3, PRDX6, PRG3,
PRR15L, PRRT4, PTMA, PTPRC, PWWP2A, PWWP3B, PYCR1, RAB3A, RAB7B, RAD9B, RARRES2, RAX, RBM24, RD3, RDH8, RFPL3, RGS10, RHOXF2, RNF103, RP1, RPL11, RPL12, RPL13, RPL13A, RPL19,
RPL9, RSPO3, RTL9, S100A14, SAMD15, SART1, SCNN1G, SERPINB3, SHOC1, SIX6, SLX1A, SMIM35, SMIM41, SMLR1, SNAI2, SNRPF, SNRPN, SNTB1, SNX31, SP3, SPATA31G1, SPCS3, SPDYE12, SPINK9, SPINT3,
SPINT4, SPMIP1, SPNS3, SRP14, SRR, TACSTD2, TAS2R50, TBC1D26, TBC1D3L, TBXT, TCAF2, TEKT1, TENM1, TEX29, THOC6, TIMD4, TLR9, TMEM121, TMEM126B, TMEM40, TMEM52B, TMEM89, TMPRSS12, TNFRSF13B, TNFRSF4,
TOMM22, TOX, TOX4, TREH, TRIM45, TRPV2, TSPAN5, TSPAN8, TTC22, TTYH1, UNG, WDR64, YIPF7, ZBTB34, ZNF541, ZNF575, ZNF638, ZNF705G, ZNF722, ZNF831, ZPLD1
